Organism: Homo sapiens
Source: Harmonizome dataset Carcinogenome Chemical Perturbation Carcinogenicity Signatures
Set type: small molecule perturbation
Association: gene-small molecule perturbation associations by differential expression of gene following small molecule perturbation
Measurement: gene expression by L1000 assay

Increased expression (24):
CYCS, PPARG, CBR3, IDE, SLC27A3, MYLK, ARL4C, NOL3, MLLT11, IKZF1, VGLL4, MAPKAPK5, PAF1, CTSL, GNAI1, HEBP1, ADH5, LOC122526780, PRC1, SUPV3L1, NIPSNAP2, ANKMY2, WASF3, RNASE4

Decreased expression (92):
DHRS7, TUBB6, NRIP1, GNAS, IARS2, CD320, DNTTIP2, TIMM9, FASTKD5, ST6GALNAC2, MAP7, CLIC4, PSMB10, TMC7, DDIT4, TXNDC9, GRIA4, CDC25B, RNF167, GRIA3, CTNNA3, BMP15, RASL10A, ATP6V1D, FFAR2,
CCNH, OMG, HGFAC, COL19A1, HSPA8, LRPAP1, MAGEB4, NSUN7, EDDM3B, UIMC1, IL21, SCG3, EHMT1, PABPC1, TTLL7, ELSPBP1, BSN, SH2D3C, FGF12, AKAP6, CRISP1, STXBP5L, ASH1L, PLAAT1, IFNA7,
POU3F2, SLC2A4, ROS1, ERVMER34-1, HTR6, ADRB1, NDUFAF5, GRIK3, NKX2-2, DRD1, SLITRK2, USP27X, CSF3, FAM110B, PYGO1, ASIC4, SMCP, OCLN, RBM15, H3-4, SH3TC2, GUCY2F, PRRG3, OTOR, HRH4,
MRNIP, TEC, PRSS50, KCNJ6, STAMBP, ARHGEF26, OR1E1, TDRD1, TRPS1, OR1D4, HTR1F, TAAR5, PKP4, TRPC7, CAPZB, TDRKH, BCAN

Gene set: CRCGN008_HEPG2_24H:J24
monoethylhexylphthalate 1.25 um perturbation at 24 h in HEPG2 (Carcinogenome)
